Organism: Homo sapiens
Source: Enrichr library Sciplex Drug Perturbation Signatures 2025
Set type: genes differentially expressed after treatment with a drug or compound
Resource: https://jaspar.elixir.no/

Up-regulated or higher (499):
GPC6, PDE6D, PALS2, SHQ1, ALCAM, COTL1, SMARCA5, HDAC8, ZRANB2, ARPC3, EPB41L2, FAM193A, LACTB2, ANXA2, CD151, PANK2, SPECC1, PITPNC1, CCSER2, LDHA, GNA12, SBNO1, STRN, CUX1, CCDC150,
MAP4, DTL, RPAP2, AKR1C1, BLMH, VPS13B, VKORC1L1, KATNIP, GPR135, POLR2L, LIMD1, REST, MIS18BP1, HSPG2, NEDD4, LRIG1, RFX7, SLCO3A1, PDLIM1, RDX, ATP6V1E2, TBK1, TMEM106B, TBC1D5, ARL4C,
AGFG1, EFR3A, CCDC124, TMEM87B, TSC22D1, GDA, CSDE1, ACTN4, PFKFB3, WNT7B, ZC3H8, NEDD9, ZBTB7A, SRPRA, ARNT2, FAM222B, EXOC4, NFE2L2, VPS72, KTN1, USP5, PTK2, AAAS, RBM47, CLINT1,
SLC7A11, ARHGAP11B, MVD, IGSF1, NPLOC4, RBM26, NSD3, DCTN1, PHTF2, FLOT2, RSF1, DHX9, SFMBT2, CD99L2, GAPDH, FADS2, ELMOD3, CLN8, MORC4, EXT1, TUBB, TSR1, DTD1, IMMT, MYOF,
MMS22L, HSPA1A, STK39, CYP24A1, KIF2A, FBXL5, SF1, BCAT2, STIP1, RAD51B, PPP3CB, ABTB3, GNL2, ITSN1, ZFP36L1, ATAD2, ALDH3A1, WIPI2, WAPL, MLXIPL, IGF1R, NDUFS4, DDX10, KPNB1, WAC,
CLCN3, GCN1, PHGDH, RPL26, RBM10, INTS7, RABAC1, RSRC1, PTPRJ, LIN52, UIMC1, KRT7, BAZ2B, YWHAE, TMEM51, CENPF, PPP1R8, ATP1B3, HOOK3, EIF4G2, PRKDC, ATP5MC2, ECSIT, ITFG1, CSNK2A2,
MKI67, AVEN, ACTR3, MTPN, PDE10A, RFX3, EXO1, KPNA1, PGPEP1, GSE1, PGRMC2, FDPS, FXR1, NAMPT, LMAN2, NSD2, PSMD8, PHF14, TRPC4AP, HGD, SQLE, DHX15, TRIM33, TMED8, CCDC93,
TUBGCP5, METTL2B, FAT1, AK1, RNF216, ARHGDIA, INVS, FRMD5, AKR1C2, RPL8, CCT6A, PAFAH1B2, PLCB1, CASTOR2, IGFBP5, MLH3, MUSK, NIN, PRKRIP1, PKM, PARD6B, PBX1, GULP1, NCK1, CLTC,
LSM14A, COPA, TP53BP1, UBL4A, FOXK2, RPS9, SLMAP, THSD4, PPARG, CINP, CARS1, FLRT3, DHDDS, TXNRD1, PRRC2B, IP6K1, ASAP1, EIF4G3, IGFBP6, KEAP1, RSL1D1, DENND1A, TSPAN3, SLC38A1, AFTPH,
ROCK1, RPL32, ACTR6, SRRM2, BOD1L1, ZNF609, ATXN7L1, PEBP1, RRP1B, PACS1, FANCI, BECN1, CLEC16A, RAD51D, KIF1B, SMYD4, MBNL2, CD44, IGF2BP1, ADCY9, RNF38, RALGAPA1, MAGI3, HSP90AB1, FARSB,
EVA1C, LIN9, PSMD1, ITGB1, CDIN1, TAB2, NOP58, EPHX1, DENND5A, FRK, DIP2B, SETD5, ABCC1, CPNE8, ANKRD17, HELLS, SRSF7, FLYWCH1, NUMA1, COG5, EIF4G1, CENPX, RPS14, VRK2, MBNL1,
EMC10, ZNF106, MAP3K8, CALR, DENND4B, WDFY2, NCAPD2, RNF19A, CAP1, ACACA, PAQR5, KIF18B, EEF1B2, TNRC18, AREG, KRT8, LYRM4, DSCAM, CFAP97, OSBPL10, COX5B, NQO1, SLC3A2, ZCCHC2, ALDH1A1,
CAPNS1, SKAP2, SCD, GSR, FXYD5, SLC6A6, KDELR1, RUSC2, CLASP2, POLR2A, S100A11, TCTN3, ABCC2, PAWR, DAPK1, PTGS2, METTL15, UGDH, AAK1, SAR1A, B3GALNT2, TNFRSF1A, RTN3, TPM3, VRK3,
YY1AP1, CST3, CENPK, EIPR1, GPX2, UBE2N, TAGLN2, GCNT2, ATAD2B, POLR3A, MAML2, GEN1, IL18, PCLAF, RBFOX2, ARHGAP17, MAP2K6, RNFT2, ENO1, NTN4, RABL6, IDE, ATP2B1, STIL, PPME1,
CPLX2, SANBR, DCAF6, GALNT11, ELOVL6, SYNJ2, RIC1, RAB10, POM121C, MSI2, MAP3K1, IQGAP2, SLC20A1, PCYOX1, CLASP1, WBP1L, UCHL1, SLC2A6, NCOA2, NAPB, AMMECR1, PCDH9, NUDCD1, COPB1, PRKD1,
EFNA5, POLA1, STOX2, TOP2A, LARP4B, RDH11, MRPL30, TBC1D14, GALNT18, DCBLD2, DHTKD1, SLC44A1, HUWE1, NSMCE2, S100PBP, CYRIB, NCOA6, NOTCH3, ATIC, CMTM4, HSPH1, EIF3A, PLEKHM2, ITGAV, CAMSAP2,
SYT1, SMYD3, AOPEP, TMPRSS4, ARHGAP35, LIMK2, LRPPRC, DCLK2, ATP1B1, AKR1B10, EEPD1, APRT, KRT18, TM4SF20, IKBIP, PLS3, MYO19, CPA6, LDLR, SLC35B4, SPAG1, CENPP, TMSB10, SLC15A4, NOLC1,
NR3C1, RPL10A, HNRNPR, VCL, TUBA1B, SEC61A1, PPP1R21, PSMG2, XRCC2, SNX13, RXRA, KANK1, USP37, SCAMP3, DNAJC5, PRKAR2A, BRCA1, ATP13A1, EIF3B, SPIDR, PLEC, GSTP1, TRIM28, ANXA1, PNKP,
SMIM44, BRWD1, GLE1, ZEB1, BASP1, ALG3, NRCAM, FGF13, SERPINE1, PCSK5, PPP2R1A, NUSAP1, MTHFD1L, DICER1, NCOA3, EP400, TKT, NEDD4L, GTPBP8, HSPA5, TMC7, ACTG1, SUPT6H, ANXA4, XXYLT1,
ODF2, BNC2, TBCK, RAP2A, S100A10, LMNA, TMPO, EXOC7, PTPRK, RTN4, PRRC2C, ZNF217, POFUT1, KIF11, MYL6, CEP290, PHIP, MTR, CCDC88A, KAT6B, UPF2, NIBAN2, RNF130, MTPAP

Down-regulated or lower (499):
AATF, ABCC3, ABCC4, ABHD12, ACSL3, ACYP2, ADGRE5, AFF1, AGR2, AGTPBP1, AHCTF1, AHCYL2, AKAP12, AKAP13, AKIRIN1, ALDH3A2, ALDH3B1, AMIGO2, ANAPC1, ANAPC5, ANK3, ANKIB1, ANKRD11, APMAP, APP,
APPL2, ARF4, ARFGEF2, ARFGEF3, ARHGAP12, ARHGAP26, ARHGEF28, ARID2, ARID4B, ARRB1, ASH1L, ASTN2, ATP2A2, ATP6V0A1, ATP6V0E1, ATRN, ATXN3, AVL9, AXL, B4GALT1, BAIAP2L1, BCAS3, BCL2L13, BCL2L2-PABPN1, BDP1,
BICC1, BICD1, BIRC6, BMPR2, BRAF, BRAT1, BRD4, BSG, BTF3L4, C5, CA12, CACNA1D, CALD1, CALU, CAPZA2, CBL, CBX5, CCDC12, CCDC57, CCNT1, CCNY, CCNYL1, CCT4, CDC123, CDC27,
CDC42BPB, CDK17, CELF1, CEP57, CEP95, CHD4, CHD7, CHD8, CHD9, CHKA, CHPT1, CHST11, CHSY1, CKAP4, CLMN, CNKSR2, CNKSR3, CNNM1, CNOT2, CNTNAP3, CNTNAP3B, COL4A3, COL4A5, COPZ1, COX4I1,
CP, CPEB4, CREBBP, CREM, CRIM1, CRK, CRTAC1, CRTC3, CSGALNACT1, CTBP2, CUL3, CYP20A1, DCAF5, DDHD2, DEAF1, DENND4A, DENND4C, DENND5B, DERA, DGLUCY, DHRS3, DHX33, DIAPH2, DLGAP3, DMAC2,
DNAJC10, DNAJC22, DOCK8, DPY19L3, DPYSL2, DSCAML1, DSG2, DSTN, DUSP4, DYM, DYNC1H1, DYNC2H1, EBF1, EEF1A1, EEF1D, EHBP1, EIF2A, ELF2, ELMO1, ELP3, EML4, EP300, EPB41, EPC1, EPS8,
ERC2, ERRFI1, ETNK1, EZR, FA2H, FAM107B, FBXO11, FBXO17, FBXO28, FBXW4, FBXW8, FCGBP, FER, FGA, FGB, FLNA, FLNB, FN1, FNBP4, FNDC3A, FNDC3B, FOXJ3, FTL, FTO, GABRB3,
GFPT1, GNB1, GNPTAB, GOLGA4, GOLM1, GON4L, GORASP2, GOSR1, GPATCH8, GPCPD1, GPHN, GPR107, GRAMD1A, GRB2, GRIPAP1, GTF3C2, HADHB, HDLBP, HECW1, HERC1, HGSNAT, HIP1, HM13, IGF2BP3, IGFBP3,
IGFBP4, INPP4A, INPP4B, ITGA3, JMJD1C, JPT1, KANSL1, KDM2A, KDM2B, KIF3B, KIFC3, KRIT1, KRT81, KSR1, KYNU, LAMP2, LARGE1, LARP1, LGALS3BP, LGR4, LITAF, LPCAT3, LPP, LRCH1, LRCH3,
LRMDA, LRP6, LRP8, LRRC58, LTBP3, LUC7L, MAGED1, MAGI2, MAP2K4, MAP2K5, MAP4K4, MAST4, MCU, MDM2, MGA, MGLL, MGRN1, MGST3, MKLN1, MLEC, MMP7, MPP3, MRPL13, MRPS11, MTCH2,
MTCL1, MUC5AC, MUC5B, MVP, MYO1D, MYO1E, N4BP2L2, NBAS, NCOR1, NCOR2, NDUFAF6, NEB, NECTIN2, NF1, NFAT5, NFIA, NHSL1, NINL, NPAS2, NR1D2, NRP1, NT5C2, NUMB, NUP210, OGA,
OPHN1, OSBPL9, OSTM1, P4HB, PALLD, PARD3, PATJ, PBRM1, PCCA, PCED1B, PCGF5, PCMTD1, PDE4D, PDE8A, PDK4, PDLIM5, PDPR, PDS5A, PDXK, PER2, PHLPP2, PHYKPL, PIGU, PITPNA, PLAUR,
PLCH1, PLD5, PLEKHA5, PLOD1, PLPP1, PMEPA1, POLR1A, POLR3C, PON2, PPP2R2A, PRDX1, PRKAA1, PRKCA, PRNP, PROCR, PRPF8, PRTG, PSD3, PSMA4, PTBP3, PTDSS2, PTER, PTGR1, PTP4A1, PTPN11,
PTPRA, PTPRF, PUM1, RAB11FIP1, RAB3GAP2, RABGAP1L, RACK1, RAI1, RALY, RANBP17, RAP1B, RAP1GDS1, RB1CC1, RBM39, RCOR3, RERE, RHBDD1, RHOF, RIN2, RNF170, ROCK2, RORA, RPL13A, RPL18, RPL23,
RPL28, RPL29, RPL3, RPL6, RPL7, RPLP0, RPN2, RPS11, RPS19, RPS29, RPS5, RPS6KA3, RPS6KB1, RPSA, RRAS2, RRBP1, S100A4, SARAF, SBF2, SCFD1, SCMH1, SCN9A, SEC11A, SEC23IP, SEC24D,
SEC31A, SEL1L, SEPTIN6, SEPTIN9, SERINC5, SETBP1, SH3D19, SH3PXD2A, SHANK2, SHLD1, SHTN1, SIPA1L3, SLC12A2, SLC1A5, SLC20A2, SLC22A3, SLC23A1, SLC2A3, SLC30A9, SLC35F5, SLC38A9, SLC7A5, SLTM, SMAD2, SMAD3,
SMARCA4, SND1, SNRNP70, SNX6, SOS1, SOX4, SPATS2, SPG11, SPINT2, SPPL2A, SPPL3, SPRED2, SQSTM1, SRGAP1, SSH2, ST6GAL2, STAT3, STAT5B, STX16, SUMF1, SYAP1, SYNRG, TACC2, TAOK3, TBC1D8,
TCAF1, TCF12, TCF7L2, TCP11L1, TEAD1, TECPR2, TENT2, TFPI, TGFBR3, THEM4, THRAP3, THSD7A, TJP1, TLK2, TM4SF1, TM4SF4, TM9SF3, TMEM120B, TOM1L2, TPR, TRA2A, TRAK1, TSLIG1, TTC17, TTC19,
TTC28, TTC39B, TTC8, TUBD1, TUBGCP3, TUT7, TXN2, UBE2D2, UBE2E2, UBE2H, UBE2K, UBN2, UBR5, UBXN7, UEVLD, UQCC1, USP24, USP3, USP32, USP36, USP42, USP48, USP8, VDAC2, VPS13C,
VPS13D, VPS35L, VTA1, WASHC4, WASL, WDR20, WDR26, WDR72, WIPF1, WWP1, WWP2, XPO1, YEATS2, YIPF4, YLPM1, ZBTB20, ZCCHC7, ZFAND3, ZFAND6, ZKSCAN1, ZNF367, ZNF638, ZNF875, ZSWIM6

Set: A549 CURCUMIN 1ΜM 24H
